Organism: Homo sapiens
Source: Enrichr library LINCS L1000 Chem Pert
Set type: genes differentially expressed after treatment with a drug or compound
Resource: https://clue.io/

Up-regulated or higher (44):
MELK, DGCR11, RNF34, GAPDH, KCND3, ADH5, FLJ42627, HSPH1, TMEM258, IGSF9B, PDHX, PHGDH, PTK2B, HAUS5, TADA3, ALDOB, HSPG2, NRXN2, AP2S1, ADRA1A, INVS, KDM4C, APEH, GALR1, GPR65,
IL17RC, SLC27A3, TAFAZZIN, AMZ2, BNC2, CIB2, LOXL1, AMT, GNAS, HOMER2, ATP6V1E1, IFNGR1, HADHA, MAGEB2, SASH3, B3GALT1, FKBP1A, RITA1, UBE2C

Down-regulated or lower (46):
PPP2R5D, DLEC1, ASMT, MTCL1, ERG, CPNE6, KIF2C, MAPKAPK2, RECK, ABCG1, CHN2, HDAC6, AMDHD2, AMACR, CARMIL1, DARS1, SPAG7, ALX3, BHLHE40, CHM, HBB, ITGA7, ADK, LINC00574, ARHGAP33,
DDR2, P2RY14, NUS1P3, CTTN, TMEM109, CAP2, CHMP1B, TARBP1, CA4, ARTN, TSPAN6, LSM14A, TACC2, DNAH6, ALDH7A1, FAT1, DDX3X, CDKN2D, CARD10, BNIP3L, ACSBG1

Gene list: CPC006 PC3 6H-15-deoxy-?12,14-prostaglandin j2-10.0
